# KIF5A

Organism: Homo sapiens
Source: CM4AI KOLF21J CRISPRi Gene Perturbation Atlas, Harmonizome

Up-regulated genes (206):
SCG2, PTCHD1, SPDYE2B, KY, CIB4, DBX2, ZNHIT1, ZG16, ZSCAN5B, TRMT61A, SLC30A2, KLK12, FGF7, CIRSR, CAMP, PIGM, MFHAS1, RPL10, ITIH3, ADAM2, PAX2, OR2V2, SP9, STRC, H2BC14,
PRDM16, AKR7L, CD68, GOLGA8K, CPT1A, NDP, TMEM202, CDX2, MTLN, TAS2R50, NEGR1, PRSS55, SPAG8, HEPN1, ISLR2, CA6, BATF, STK17A, PACS2, ITM2C, SYTL4, PPP1R26, EDN3, BTNL9, IGFL2,
CACNA2D2, LOC124902436, OR10A2, ZKSCAN5, IL17C, NPR3, KCNE1, OR7C1, VAX2, SH3TC2, RNASE6, PSG9, STX6, AKNAD1, TMEM156, CDHR5, LRRC61, SAA1, ANXA8, NME9, CCNB2, CPA4, TRIM41, CARD9, PRG2,
OR13A1, AMER2, HSPB2, SERPINA9, S100A4, VCX3A, ANAPC5, EFCAB12, NIPAL4, LAMP3, STX17, LILRA4, ARPC4, RAB6C, PLA2G5, C18orf63, PGAM4, OR52H1, ZNF267, IL6, KIDINS220, PUM3, TMPRSS6, DNMT1, MGST1,
PSG3, LY6H, SPATA31A1, HNF1A, OR1D2, SIM2, FOXD1, KCNT1, WNT8B, KLRB1, GH1, OLIG3, OR5V1, GNG5B, TMX2, MTNAP1, OR7A17, CSTF3, F7, GOLGA7B, MYBPC3, UBE2L5, CTSW, CLEC1A, ANKRD34A,
GYPB, NSMAF, SPATA4, OR4F17, CD53, TBX6, KMT5A, PRODH2, KAT7, LAMB3, CELA3B, WEE2, ZNF132, ITGBL1, MEF2A, LHX6, TCAF2, CSF2, LGR5, TOMT, HCRT, LRRC71, CEACAM8, KCNA2, IFIT2,
KLK11, PLIN1, RBM6, SIGLEC15, RIMS4, SP2, C8G, HTD2, FPR1, SSTR3, RSPO1, IYD, NICOL1, NUCB1, ARMCX1, C1R, TGM1, CRTAM, MRO, RERG, CRYBB2, FCMR, H4C14, USP46, FGFBP2,
H2BC17, TMDD1, P2RX2, NR5A1, RAPSN, PPEF2, PCDHB10, TSSK4, ACSM1, PVALEF, RDH5, TAF1L, F2RL3, GPR75, CCR4, NOAZFP, FOXN4, TMSB4X, TNS4, SASH3, SPINK6, RNF17, AZGP1, COL20A1, PDZK1IP1,
ANGPTL8, KDR, OR5H14, PSG7, ANGPTL7, CFHR3
